STAT3_01_49
Homo sapiens, Harmonizome dataset KnockTF Gene Expression Profiles with Transcription Factor Perturbations

STAT3 siRNA knock from prostate cell line (KnockTF, DataSet_01_49)

Link: http://www.licpathway.net/KnockTF/search/search_sample_result.php?sample_id=DataSet_01_49
Set type: transcription factor perturbation
Association: gene-transcription factor associations by differential expression of gene following perturbation of trasncription factor
Measurement: gene expression by microarray or RNA-seq

Increased expression (100):
TST, NME3, TXNIP, IRF9, SERTAD3, NINJ1, PSMB10, SDF2L1, H1-2, H2AC25, VPS11, SCAND1, RPS6KB2, BCKDHA, PLK1, PRR14, PRRX2, IP6K2, POMT1, PTGES, ACOT8, LRPAP1, LAGE3, ARPC4, GPRC5C,
IL17RA, NT5C, EXOSC5, DDIT3, PTGES2, TIMP2, TRMT2A, ABHD11, AIP, TIMM10, KIFC3, HS1BP3, SCAMP2, TRIB3, MPST, TUSC2, TPST1, RHOD, MUL1, TESC, DDAH2, NDUFA13, ZMYM3, EGFL7, PPP2R1A,
NMB, TWF2, TMEM187, LCMT1, POLD4, AGPAT2, SIRT2, NLRX1, SLC41A3, PANK4, OCEL1, ANAPC2, ETFB, BAD, MIIP, PNPLA6, NAA10, ISG15, EPS8L2, PAM16, OGFOD2, SIPA1, GTF3C1, ISOC2, CAPG,
MLPH, COG4, DPM2, CDA, MPPE1, TCEA2, PACSIN3, P4HTM, REXO4, EPHB4, PMVK, CST3, NAGK, CLK3, ORAI3, TMEM161A, TMEM106C, ACADVL, ANKZF1, LMAN2L, TECR, RABEPK, DVL2, GMPPA, ESPL1

Decreased expression (100):
- ARID4A (AT-rich interaction domain 4A)
- COX7B (cytochrome c oxidase subunit 7B)
- SLC39A9 (solute carrier family 39 member 9)
- CLGN (calmegin)
- HELZ (helicase with zinc finger)
- DROSHA (drosha ribonuclease III)
- SNX24 (sorting nexin 24)
- GPHN (gephyrin)
- RPL27A (ribosomal protein L27a)
- ERH (ERH mRNA splicing and mitosis factor)
- TBL2 (transducin beta like 2)
- SOX9 (SRY-box transcription factor 9)
- ZNF432 (zinc finger protein 432)
- CC2D1A (coiled-coil and C2 domain containing 1A)
- EML4 (EMAP like 4)
- HMGN2 (high mobility group nucleosomal binding domain 2)
- POLE2 (DNA polymerase epsilon 2, accessory subunit)
- SH2D4A (SH2 domain containing 4A)
- IQGAP1 (IQ motif containing GTPase activating protein 1)
- MKI67 (marker of proliferation Ki-67)
- POMZP3 (POM121 and ZP3 fusion)
- NCOA6 (nuclear receptor coactivator 6)
- TPST2 (tyrosylprotein sulfotransferase 2)
- SMAD7 (SMAD family member 7)
- STK4 (serine/threonine kinase 4)
- PTK2 (protein tyrosine kinase 2)
- ERAP1 (endoplasmic reticulum aminopeptidase 1)
- POLR2A (RNA polymerase II subunit A)
- EIF4G1 (eukaryotic translation initiation factor 4 gamma 1)
- ABL1 (ABL proto-oncogene 1, non-receptor tyrosine kinase)
- ANAPC13 (anaphase promoting complex subunit 13)
- NSL1 (NSL1 component of MIS12 kinetochore complex)
- DPAGT1 (dolichyl-phosphate N-acetylglucosaminephosphotransferase 1)
- ELOVL5 (ELOVL fatty acid elongase 5)
- PLAGL1 (PLAG1 like zinc finger 1)
- KCNK5 (potassium two pore domain channel subfamily K member 5)
- ENTPD4 (ectonucleoside triphosphate diphosphohydrolase 4)
- FBXW2 (F-box and WD repeat domain containing 2)
- APH1A (aph-1A gamma-secretase subunit)
- MACF1 (microtubule actin crosslinking factor 1)
- PSMD14 (proteasome 26S subunit, non-ATPase 14)
- NOL11 (nucleolar protein 11)
- ZNF587 (zinc finger protein 587)
- PDE6D (phosphodiesterase 6D)
- MAP3K4 (mitogen-activated protein kinase kinase kinase 4)
- MED15 (mediator complex subunit 15)
- PSMD5 (proteasome 26S subunit, non-ATPase 5)
- SPATA2L (spermatogenesis associated 2 like)
- NDUFB1 (NADH:ubiquinone oxidoreductase subunit B1)
- ANKRD13C-DT (ANKRD13C divergent transcript)
- CLK4 (CDC like kinase 4)
- RPS7 (ribosomal protein S7)
- SMARCC1 (SWI/SNF related BAF chromatin remodeling complex subunit C1)
- MAT2B (methionine adenosyltransferase 2 non-catalytic beta subunit)
- NUP205 (nucleoporin 205)
- FBXL18 (F-box and leucine rich repeat protein 18)
- GATC (glutamyl-tRNA amidotransferase subunit C)
- ACSL1 (acyl-CoA synthetase long chain family member 1)
- ZNF85 (zinc finger protein 85)
- SHC1 (SHC adaptor protein 1)
- FOXJ3 (forkhead box J3)
- ZBED4 (zinc finger BED-type containing 4)
- ZNF814 (zinc finger protein 814)
- NCBP2 (nuclear cap binding protein subunit 2)
- ZNF143 (zinc finger protein 143)
- SLC25A1 (solute carrier family 25 member 1)
- CEP68 (centrosomal protein 68)
- POLR1B (RNA polymerase I subunit B)
- NQO1 (NAD(P)H quinone dehydrogenase 1)
- TMX2 (thioredoxin related transmembrane protein 2)
- PPP1R3D (protein phosphatase 1 regulatory subunit 3D)
- AFF1 (ALF transcription elongation factor 1)
- B4GALT4 (beta-1,4-galactosyltransferase 4)
- ITSN2 (intersectin 2)
- DNAJC16 (DnaJ heat shock protein family (Hsp40) member C16)
- C11orf24 (chromosome 11 open reading frame 24)
- METRN (meteorin, glial cell differentiation regulator)
- RC3H2 (ring finger and CCCH-type domains 2)
- HTATSF1 (HIV-1 Tat specific factor 1)
- LEPROT (leptin receptor overlapping transcript)
- CASP3 (caspase 3)
- MELK (maternal embryonic leucine zipper kinase)
- PDGFC (platelet derived growth factor C)
- XK (X-linked Kx blood group antigen, Kell and VPS13A binding protein)
- MYC (MYC proto-oncogene, bHLH transcription factor)
- SUSD5 (sushi domain containing 5)
- VPS13B (vacuolar protein sorting 13 homolog B)
- TES (testin LIM domain protein)
- PBRM1 (polybromo 1)
- TAOK3 (TAO kinase 3)
- ZMYM5 (zinc finger MYM-type containing 5)
- ZNF273 (zinc finger protein 273)
- SNORA21 (small nucleolar RNA, H/ACA box 21)
- NFE2L3 (NFE2 like bZIP transcription factor 3)
- CLCN3 (Cl-/H+ antiporter 3)
- NDUFS4 (NADH:ubiquinone oxidoreductase subunit S4)
- TCFL5 (transcription factor like 5)
- IPO9 (importin 9)
- POMP (proteasome maturation protein)
- NBEA (neurobeachin)
